Organism: Homo sapiens
Source: Enrichr library LINCS L1000 Chem Pert
Set type: genes differentially expressed after treatment with a drug or compound
Resource: https://clue.io/

Up-regulated or higher (45):
- ABCC4 (ATP binding cassette subfamily C member 4 (PEL blood group))
- ABHD4 (abhydrolase domain containing 4, N-acyl phospholipase B)
- ACTG2 (actin gamma 2, smooth muscle)
- AKR1C3 (aldo-keto reductase family 1 member C3)
- ASRGL1 (asparaginase and isoaspartyl peptidase 1)
- ATF3 (activating transcription factor 3)
- BLVRB (biliverdin reductase B)
- CAPN1 (calpain 1)
- CDKN1B (cyclin dependent kinase inhibitor 1B)
- CLGN (calmegin)
- CLU (clusterin)
- COL1A1 (collagen type I alpha 1 chain)
- DEFB1 (defensin beta 1)
- DEPP1 (DEPP autophagy regulator 1)
- DNAJB2 (DnaJ heat shock protein family (Hsp40) member B2)
- DPYSL3 (dihydropyrimidinase like 3)
- EMX2 (empty spiracles homeobox 2)
- FADS2 (fatty acid desaturase 2)
- FGFR3 (fibroblast growth factor receptor 3)
- GADD45B (growth arrest and DNA damage inducible beta)
- GALNT7 (polypeptide N-acetylgalactosaminyltransferase 7)
- GMPR (guanosine monophosphate reductase)
- GSR (glutathione-disulfide reductase)
- LMO2 (LIM domain only 2)
- MEIS1 (Meis homeobox 1)
- NREP (neuronal regeneration related protein)
- PDLIM5 (PDZ and LIM domain 5)
- PIR (pirin)
- PRKCQ (protein kinase C theta)
- PSPH (phosphoserine phosphatase)
- RASSF2 (Ras association domain family member 2)
- RBP1 (retinol binding protein 1)
- SCGB2A1 (secretoglobin family 2A member 1)
- SLC1A4 (solute carrier family 1 member 4)
- SLC47A1 (solute carrier family 47 member 1)
- SLC7A11 (solute carrier family 7 member 11)
- SLPI (secretory leukocyte peptidase inhibitor)
- SYNGR2 (synaptogyrin 2)
- TLE1 (TLE family member 1, transcriptional corepressor)
- TLE4 (TLE family member 4, transcriptional corepressor)
- TMOD1 (tropomodulin 1)
- TOB1 (transducer of ERBB2, 1)
- TRIM16 (tripartite motif containing 16)
- TSC22D3 (TSC22 domain family member 3)
- TSPAN8 (tetraspanin 8)

Down-regulated or lower (82):
- ANGPTL4 (angiopoietin like 4)
- MT1G (metallothionein 1G)
- HK2 (hexokinase 2)
- IL6 (interleukin 6)
- PNP (purine nucleoside phosphorylase)
- DUSP6 (dual specificity phosphatase 6)
- PTK2B (protein tyrosine kinase 2 beta)
- EREG (epiregulin)
- LIF (LIF interleukin 6 family cytokine)
- FBP1 (fructose-bisphosphatase 1)
- ICAM1 (intercellular adhesion molecule 1)
- NTRK2 (neurotrophic receptor tyrosine kinase 2)
- MYC (MYC proto-oncogene, bHLH transcription factor)
- DUSP4 (dual specificity phosphatase 4)
- FOSL1 (FOS like 1, AP-1 transcription factor subunit)
- MT1M (metallothionein 1M)
- TIMP3 (TIMP metallopeptidase inhibitor 3)
- TFPI2 (tissue factor pathway inhibitor 2)
- ARHGEF2 (Rho/Rac guanine nucleotide exchange factor 2)
- CCN1 (cellular communication network factor 1)
- LAMB3 (laminin subunit beta 3)
- RNF128 (ring finger protein 128)
- SPRY2 (sprouty RTK signaling antagonist 2)
- MALL (mal, T cell differentiation protein like)
- SLC39A6 (solute carrier family 39 member 6)
- EPHA2 (EPH receptor A2)
- SAMD4A (sterile alpha motif domain containing 4A)
- PTPN12 (protein tyrosine phosphatase non-receptor type 12)
- G0S2 (G0/G1 switch 2)
- CBLB (Cbl proto-oncogene B)
- ARL4C (ARF like GTPase 4C)
- ELK3 (ETS transcription factor ELK3)
- PHLDA1 (pleckstrin homology like domain family A member 1)
- AREG (amphiregulin)
- SOX9 (SRY-box transcription factor 9)
- BDKRB2 (bradykinin receptor B2)
- RND3 (Rho family GTPase 3)
- EPB41L3 (erythrocyte membrane protein band 4.1 like 3)
- AZGP1 (alpha-2-glycoprotein 1, zinc-binding)
- TSPAN13 (tetraspanin 13)
- PLIN2 (perilipin 2)
- EFHD2 (EF-hand domain family member D2)
- SLCO4A1 (solute carrier organic anion transporter family member 4A1)
- HAS2 (hyaluronan synthase 2)
- DCN (decorin)
- TNC (tenascin C)
- EIF5A (eukaryotic translation initiation factor 5A)
- IL1B (interleukin 1 beta)
- TNFAIP6 (TNF alpha induced protein 6)
- MMP9 (matrix metallopeptidase 9)
- PTGS2 (prostaglandin-endoperoxide synthase 2)
- PLAU (plasminogen activator, urokinase)
- KRT14 (keratin 14)
- KDSR (3-ketodihydrosphingosine reductase)
- TFF1 (trefoil factor 1)
- STX1A (syntaxin 1A)
- NT5E (5'-nucleotidase ecto)
- WIF1 (Wnt inhibitory factor 1)
- CCND1 (cyclin D1)
- HBEGF (heparin binding EGF like growth factor)
- SDC4 (syndecan 4)
- PHLDA2 (pleckstrin homology like domain family A member 2)
- PTN (pleiotrophin)
- PTGER4 (prostaglandin E receptor 4)
- HSPA8 (heat shock protein family A (Hsp70) member 8)
- CXCL1 (C-X-C motif chemokine ligand 1)
- ANP32A (acidic nuclear phosphoprotein 32 family member A)
- BMP2 (bone morphogenetic protein 2)
- DDX21 (DExD-box helicase 21)
- NPC1 (NPC intracellular cholesterol transporter 1)
- EMP1 (epithelial membrane protein 1)
- EGR3 (early growth response 3)
- HMGA2 (high mobility group AT-hook 2)
- NETO2 (neuropilin and tolloid like 2)
- MT1F (metallothionein 1F)
- SLC20A1 (solute carrier family 20 member 1)
- STC1 (stanniocalcin 1)
- MAFF (MAF bZIP transcription factor F)
- CHIC2 (cysteine rich hydrophobic domain 2)
- RHOBTB3 (Rho related BTB domain containing 3)
- CCL20 (C-C motif chemokine ligand 20)
- IER3 (immediate early response 3)

Gene list: LJP006 HME1 3H-PD-0325901-1.11
